Gene list: H1 Sb431542 Day8 Early GSE134908 1
Species: Homo sapiens
Database: Enrichr library RNAseq Automatic GEO Signatures Human
Study: GSE134908
Set type: genes differentially expressed between conditions of a GEO RNA-seq study

Up-regulated or higher (250):
REEP1, CD52, GABRE, GAB3, CXCL1, HCK, PSD4, USP18, FCER1G, PIK3CB, MATK, GP1BA, GRM3, SLA2, MX1, KCNA5, INSIG1, PTCRA, PIK3R5, MAP3K5, PTGDR2, PLCH1, APBB1IP, PTAFR, CD200R1,
MBP, MAFB, MAX, CXCL2, MLC1, GABRQ, CPE, TRGC1, ARHGAP9, SP110, UCP2, ABCG2, PPBP, PF4V1, IKZF1, CX3CR1, NEFH, CST7, FOXN2, NRP2, CDH20, TIPE2, ADGRE2, APOBEC3B, CTTNBP2,
PTPN7, STAB2, F13A1, ABCC3, LY6G6F, TMEM273, BRI3BP, VAX1, PPIF, JAML, SRGN, CYP1A1, TREML1, SASH3, CD84, GP6, RUNX1, ADGRG5, ZNF541, LCP1, SLC7A8, ITGAL, IFI6, DAPP1, RRM2P3,
ACP5, SPN, PARP9, TUBB1, COL24A1, TBXAS1, GP9, UBASH3B, PIK3R6, SELPLG, OAS3, ITGB3, STXBP5, SEC14L5, HPSE2, ZWINT, RGS6, ABLIM3, TACR1, KCNK3, NFATC2, PIK3AP1, DGKI, AIF1, SLFN14,
CD33, TUBA4A, MPZL3, MEF2C, PTK2B, APOBR, LAMA4, ACAT2, GFI1B, SELP, ARHGAP25, PPP1R14C, CD4, FAM194C, CYTH4, LAIR1, CD300A, TIMP3, GINS2, PTPN6, TFEC, TYROBP, MYLK, ACKR5, ARHGAP6,
ITGA4, CXCL6, TLL1, TMEM163, LYVE1, NINJ2, HBD, ISG15, MT2A, DHCR24, RTN1, DEPTOR, UBE2C, SUSD3, DIPK2A, SLC18A2, TUBAL3, LEFTY1, LY6G6E, SP100, NCF4, GAPT, SPOCK3, RAC2, PDE3A,
TUBA8, CD226, CDH6, ALOX15, TRPC6, STON2, GCSAML, CCRL2, DUSP10, PRKCQ, HK2, ANKRD33B, TXK, CCR1, PRAM1, TREM2, LGALSL, EPSTI1, APOLD1, NCKAP1L, VAV1, CSF1R, PTGS1, PDE8B, IRAG2,
PSMB10, GMPR, SIGLEC9, BAALC, ARHGAP30, YAP1P1, CMTM5, HEXIM1, BIN2, CD48, MGAM, SLC24A3, NKX2-3, PCSK6, H2AC6, EGR2, PLEK, ITGA8, KCNJ5, OSBPL10, TEC, IFI44, NR2F2, ARHGAP21, GP1BB,
CHST15, STUM, IFIT1, SIGLEC10, HEMGN, ALOX12, ACOT1, HPGD, LAT, RAPH1, NQO1, STAT1, TREML2, IL1R1, CDH13, ICAM2, PKD1L1, P2RX1, PLXNA4, IFI44L, CXCL3, OAS2, OAS1, CASS4, FYB1,
SLC35D3, PRG2, TRIM25, THBS1, RGS18, IFIH1, ICAM1, ANGPT1, ST8SIA6, PF4, C1orf116, AQP10, CLN6, SLA, HMGN2, CAVIN2, MPIG6B, SLCO3A1, NPR3, GP5, SYK, MFSD2B, CORO1A, RAB27B, RFLNB

Down-regulated or lower (250):
ABCG4, ACTC1, ADAMTS19, ADAMTS2, ADAMTS4, ADAMTSL2, ADCYAP1R1, ADGRG6, AFP, AJUBA, ALAS2, ALCAM, ALPK2, ALPK3, AMOTL2, ANGPTL4, ANKRD1, ANTXR1, AP1M2, APOA1, APOA2, APOA4, APOB, AQP1, AQP3,
ASS1, B3GNT9, BGN, BMP4, BMPER, BTNL9, C14orf132, C2orf72, CALY, CAPN6, CARTPT, CCDC3, CCDC80, CCKBR, CCN1, CCN2, CCN4, CD300LG, CDKN2B, CDS1, CHL1, CLDN6, CNTNAP2, COL11A1, COL15A1,
COL1A1, COL27A1, COL3A1, COL6A3, COL9A2, COL9A3, CRHBP, CSMD3, CST1, CTSV, CXXC4, CYP4A22, DGKK, DHRS2, DOK4, DPP4, DSC3, EDN1, EGFLAM, EML1, EMP1, ENC1, ENG, ENTREP1, EOMES,
EPCAM, EPHA7, EPHB2, ERBB3, ERRFI1, ESRP1, F10, F2RL1, FAM90A4P, FAT1, FCN3, FGA, FGB, FIBIN, FMOD, FN1, FOXC2, FRAS1, FREM2, FST, GAL3ST4, GAS6, GATA4, GFI1, GFPT2,
GJA5, GJB1, GLIPR2, GNRH2, GOLGA8A, GPC3, GPR143, HAND1, HAPLN3, HAS2, HBZ, HECW2, HEY2, HNF1B, HTRA1, ID1, ID3, IGFBP6, IGFBP7, IGLON5, IGSF1, IL3RA, IMPA2, ISM1, KCNK1,
KCNS1, KDELR3, KIAA1549L, KIF26B, KLF10, KRT16P1, KRT19, KRT8, LAMA1, LAMB1, LAYN, LCN1, LCN15, LIMS2, LIPG, MCHR1, MMP2, MMP28, MST1L, MTMR11, MTTP, MYL3, NACAD, NGFR, NHS,
NME8, NOG, NPNT, NPY, NTN4, OCIAD2, ONECUT2, OTX2, OVGP1, P4HA2, PAPPA, PARM1, PDK4, PDLIM3, PDZRN3, PEG10, PGF, PLA2G2A, PLAT, PLEK2, PLEKHA6, PLPPR5, PMEPA1, PODN, PPFIBP2,
PROM1, PRSS51, PTPN3, QPCT, RAB17, RAMP2, RBP4, RGCC, RGN, RGS9, RHAG, ROBO2, ROBO4, RP11-415I12.2, RSPO2, RSPO3, S100A14, S1PR3, SDC2, SDK2, SERPINA1, SERPINE2, SEZ6L, SGK1, SH3BP4,
SHOX2, SHROOM3, SIX4, SKIL, SLC39A5, SLCO2A1, SLIT2, SLIT3, SMAD6, SMAD7, SMAD9, SMURF2, SNAI2, SOAT2, SORL1, SOST, SP6, SPRY4, SRPX2, SRRM3, SULF2, SUSD4, SYNPO, SYTL5, TAGLN,
TBC1D3D, TBX20, TCIM, TFPI2, TGFB2, TGFBI, THSD4, TMEM132C, TNFRSF21, TNR, TPD52L1, TPM1, TPPP3, TRPC4, TTR, TUB, UGT2B11, UGT3A1, VASH1, VCAN, VIL1, VTN, WNT5A, WNT9B, ZFHX3
